Organism: Rattus norvegicus
Source: Enrichr library DrugMatrix
Set type: genes differentially expressed in rat or human cells and tissues after a compound
Resource: https://ntp.niehs.nih.gov/drugmatrix/

Up-regulated or higher (351):
Aadat, Abcb11, Acaa1b, Acaa2, Acadm, Acox1, Acsl1, Acsl4, Adh1c, Adi1, Adora3, Auh, Agxt2, Ahcy, Aifm1, Ak2, Ak4, Akr1c14, Akr1d1, Alad, Aldh6a1, Ammecr1l, Ankrd13c, Ap2m1, Apcs,
Apoa2, Apoe, Arf4, Arl1, As3mt, Aspg, Atg12, Atp1b1, Atp5f1a, Atp5pb, Avpr1a, Bckdhb, Bkgd, Bmal1, Bpnt1, Bzw1, C10h5orf15, C17h6orf62-ps1, C1qbp, C2, C3, C4bpa, C4bpb, C5l1, Calm2,
Camsap2, Canx, Cars1, Cast, Cavin3, Ccdc47, Ccnl1, Cd302, Cdc50a, Cdh1, Cdv3l1, Cept1, Cfi, Chka, Chmp5, Chpt1, Cisd1, Clpx, Cltc, Cmbl, Cmpk1, Cnppd1, Cox7b, Cp, Cpq,
Cpt1a, Crot, Ctsc, Ctsl, Cxcl1, Cycs, Cyp1a2, Cyp2c11, Cyp2c22, Cyp3a18, Cyp3a23-3a1, Cyp51, Cyp7a1, Dapk1, Ddx27, Decr1, Dhtkd1, Uox, Dpyd, Dstn, Dusp11, Ece1, Echdc1, Egfr, Ehhadh,
Eif2s1, Eif3h, Eif4a1, Eif5, Emc3, Enpep, Ephx2, F10, F5, Fabp1, Fabp7, Fahd2a, Fbxw5, Fetub, Fgb, Fkbp1a, Fmo3, Fmo5, G3bp2, Gadd45a, Gars1, Gbe1, Gckr, Gclc, Gjb1,
Gk, Glod5, Glul, Gpat4, Grpel1, Gsta2, Gstm1, Gsta3, Gstt3, Hacl1, Hadh, Hadhb, Havcr1, Hdip1, Herpud1, Hhex, HIAT1, Hmga2, Hmgb1, Hmgcs1, Hnrnpf, Hnrnpk, Hp, Hprt1, Hsd17b10, Hsd17b12,
Hspe1, Iars1, Icam1, Il6r, Inhbe, Ipo7, Irak1, Irf2bpl, Itih3, Itih4, Itpa, Ivns1abp, Kansl2, Kdelr2, Klf9, Pnp, Lamp1, Lcat, Ldha, Ldhal1, Lmbrd1, LOC120101643, LOC498277, LOC679725, Lrp1,
Lrp11, Lsm14a, Lyplal1, Maob, Map3k12, Mapk6, Mat1a, Mbl1, Mgmt, Mgst1, Minpp1, Mrfap1, Mst1, Mtarc2, Mtss1, Mtx2, Myo1b, Ndfip1, Ndufa10l1, Ndufs2, Ndufv2, Nek7, Net1, Cbfb, Nipsnap1,
Nlgn2, Nme1, Nnt, Nob1, Npm1, Nptxr, Nr1i2, Nrbp2, Nsun2, Nudt4, Nupr1, Orm1, Os9, Osbpl9, Osgin1, Otc, P4hb, Pah, Pcbp1, Pcca, Pdia3, Pdk4, Pecr, Pgam1, Pgk1,
Pgrmc1, Phb2, Pigr, Pkp2, Pnpla2, Pnpt1, Pnrc2, Polg2, Popdc2, Ppa1, Ppcs, Ppfibp1, Ppp1cb, Prdx1, Prelid1, Prodh2, Psmd2, Ptcd3, Pts, Pxmp4, Rapgef4, Rbis, Rbm39, Rbm8a, Rbp1,
Rdh16, Reep6, Retreg1, Rexo4, RGD1564906, RGD1565889, Rheb, Rida, Rnase4, Rpl12, Rpl23, Rpl29, Rpl32, Rpl35a, Rps11, Rps17, Rps19, Rps3a, Rps6, Rps8, Rpsa, Sc5d, Scarb1, Sccpdh, Scp2,
Sdcbp, Sds, Sec22b, Sec63, Selenoi, Selenop, Sephs2, Serpina10, Serpina11, Serpina3m, Serpina3n, Serpind1, Slc10a1, Slc16a1, Slc22a7, Slc25a30, Slc27a2, Slc2a2, Slc38a3, Slco1a1, Slco2b1, Smpd1, Snx2, Snx5, Sparc,
Spcs3, Srd5a1, Srsf11, Srsf5, Ssr3, Stat3, Stradb, Sult1a1, SULT1C1, Sumo3, Sypl1, Tacr1, Tars1, Tcp11l2, Tfrc, Tgoln2, Timcc, Timm8a1, Tm9sf2, Tmed2, Tmed7, Tmed9, Tmem11, Tmem14c, Tmem150a,
Tns1, Tollip, Tram1, Trpm7, Txnip, Ube2b, Ubl3, Ubr7, Ugdh, UGT1A6, Ugt2b15, Uqcrc2, Uqcrh, Vdac2, Vdac3, Vmp1, Wapl, Wbp1l, Wfdc2, Ybx3, Ywhah, Zeb1, Zfp110, Zfp36l1, Zfp638

Down-regulated or lower (249):
Gchfr, Gadd45gip1, Khk, Polr2i, Snw1, Apoa1, Mrpl18, Prph, Ndufb10, Rhot1, Ddc, Cpn1, Lage3, Txn1, Tpt1, Echs1, Slc66a2, St3gal6, Eef1b2, Pabir1, Exosc5, Tsku, Adipor2, Tagln2, Serpina3c,
Idi1, Furin, Sult2a1, Rpl6, Nubp1, Kdelr1, Ankrd46, Dram2, Gmppa, Fkbp11, Plac8, Nit1, Naxe, Pacc1, Sult1e1, Nr1h3, Arf5, Azgp1, Slc25a25, Mpnd, Hal, Hspa5, Ang, Tyrobp, Ctdsp1,
Rab5if, Pklr, Acox2, Echdc2, Ei24, Macrod1, Mrps24, C18h18orf32, Rps15, C1qb, Gamt, Ca3, Cyp2e1, Tmem176a, Tsc22d1, Anapc11, Ndufa5, Rpl39, Mrpl15, Atp5mc2, Ssna1, Aldh3a2, Pgls, Fbxo9, Copz1,
Masp2, Bsg, Psma6, Tmem205, Stap2, Prdx2, Slc6a13, Asgr1, Rnls, Amacr, Oaf, Cd74, Akr1a1, Slc22a18, Arhgef19, Ibsp, Plg, Klf15, Creg1, Trappc1, Hao2, Uqcc2, Ninj1, Fads1, Creld2,
Pttg1ip, Psmd4, Stard10, Serf2, Stac3, Ubl4a, Wbp2, Churc1, Hcfc1r1, Pon1, RGD1565157, Mrps14, Slc34a2, LOC100910973, Kynu, Ak3, Pemt, Apoa5, Mtarc1, Manf, Cdo1, Smad5, Rcbtb2, Alb, Babam2,
Pfdn5, Tat, Use1, RGD1561181, Esd, C1qc, Stmn1, Mcm3ap, Ugp2, HSD3B, Hspa8, Cdc42, Rnaset2, Csrp1, Ca5a, Atp5f1c, Sdhd, Psma2, Mvk, Psmg1, Ccl6, Atp5mc3, Tmem53, G0s2, Pck1,
Cela1, Mrps5, Abcc6, Mrpl17, Aox1, Dcxr, Cxcl12, Baat, Shmt2, Sars1, Mrps7, Tst, Psmb10, Pdia5, Uxt, Alas2, Akr7a3, Papola, Eif3g, Dpys, Stbd1, Lias, Rarres2, Cyp2a2, Abcf2,
Eef2, Tmem256, C9, Pxmp2, Ndufb11, Cuta, Ftcd, Nme3, Fcgrt, Psmc2, Pkig, Smim8, Wdr83os, Mpc1, Yipf1, Gls2, Dnpep, Arap1, Fth1, Gucy1b2, Trappc5, Ndufs7, Mag, Proc, G6pc1,
Gc, Ube2v2, Rrp7a, Sod1, Lman1, Spp2, Kcna2, Atp5f1d, Plbd2, Pmvk, Ppp1r3c, Nrep, Mrps35, Plpp3, Cbs, Mrpl41, Mrps16, Gnmt, Sert1, Cideb, Vtn, Guk1, Rps20, Urah, Stmp1,
Mpst, Tmbim6, Vkorc1, Psme1, Larp7, Rps10, Park7, Shisa5, Carhsp1, Tubb4b, Micos10, Grhpr, Mrps33, Selenow, Clu, Map2k5, Cyb5a, Mrps12, Nsdhl, Msmo1, S100a16, Mrps23, Ndufb8, Selenbp1

Gene set: Niacin-2625 mg/kg in Water-Rat-Liver-5d
